Organism: Homo sapiens
Source: Enrichr library RNAseq Automatic GEO Signatures Human
Set type: genes differentially expressed between conditions of a GEO RNA-seq study

Up-regulated or higher (250):
ACVR1C, ADGRB3, ADGRE1, AGBL5, ANKRD30BP2, ANXA6, AP3S2, APOBEC3B, APOL1, APOL2, ARAP2, ARHGAP31, ARL5A, ATP9A, ATPAF1, BBS9, BIRC3, BMAL2, BNIP3P17, BNIP3P9, BTN2A2, C12orf75, C2CD2, CACNB4, CCDC69,
CCNB1, CCNJ, CDC25A, CDC6, CDCA2, CDH1, CFTR, CMTM8, CTNND1, CTSS, DCAF8L1, DCUN1D1, DDR2, DDX18, DHFR, DIAPH1, DMD, DOCK10, DPY19L4, ECT2, EIF2AK2, EIF5B, ELL2, EPB41L3, EPB41L4A,
ERAP1, ERV3-1, FAM111A, FAM153A, FAM153B, FAM81A, FECH, FGF2, FOXP2, GALNT13, GALNT7, GBP3, GJA1, GK, GLUL, GMFG, GPR180, GPRIN3, GRIN2B, GTF2IP4, HACD4, HBE1, HBG2, HELLS, HLA-DOA,
HLA-DQA1, HMGCS1, IGLVIV-65, IL15, IL16, IL7, ILDR2, IPO5P1, IQGAP2, ITGA6, ITGA8, ITPR1, KBTBD6, KIAA0040, KIF23, KIF2C, KIFAP3, KPNA2, KYNU, LPGAT1, LPIN1, MAGEC2, MAGED1, MAGEH1, MAK16,
MCM3, MCM4, MCM6, MDM2, MEIOSIN, MID1IP1, MIGA1, MOB3B, MREG, MSH6, MSN, MTATP6P1, MZB1, NAP1L2, NLRP2, NOLC1, NUB1, NUDCD1, NUP160, OBI1, PAGE1, PARP12, PARP14, PCDHB2, PCDHB3,
PCLO, PGP, PIM1, PIM2, PLEKHG4B, PNRC1, POLR1F, POLR3G, PPARGC1A, PTPRD, RAPGEF6, RBMXL1, REEP3, RFFL, RGS1, RNF43, ROCK1P1, RP11-15H20.8, RP11-231C14.4, RP11-255H23.2, RP11-313J2.1, RP11-320N7.1, RP11-420K14.2, RP11-420K14.3, RP11-420K14.6,
RP11-561N12.2, RP13-492C18.2, RRM2, SH2D3C, SLC25A15, SLCO4C1, SLFN11, SMARCA2, SMIM11, ST8SIA4, ST8SIA5, STARD5, STAT1, STK17A, STRADB, SV2B, SYT14, TAF7, TBCEL, TMPRSS15, TMPRSS3, TNFAIP3, TNFSF13B, TNFSF9, TRIM60P18,
TTN, TTYH2, TUSC3, TYW1B, UCHL3, UCHL5, VASH2, VMA21, VMP1, VN1R85P, VNN2, XRCC5, XYLT1, YWHAEP1, ZBTB10, ZBTB6, ZFP82, ZNF100, ZNF117, ZNF157, ZNF208, ZNF232, ZNF253, ZNF257, ZNF300,
ZNF429, ZNF43, ZNF442, ZNF462, ZNF485, ZNF486, ZNF492, ZNF493, ZNF506, ZNF528, ZNF530, ZNF563, ZNF569, ZNF570, ZNF571, ZNF577, ZNF626, ZNF66, ZNF675, ZNF676, ZNF679, ZNF680, ZNF681, ZNF682, ZNF69,
ZNF716, ZNF723, ZNF724, ZNF726, ZNF727, ZNF728, ZNF729, ZNF730, ZNF735, ZNF736, ZNF737, ZNF738, ZNF772, ZNF790, ZNF826P, ZNF829, ZNF841, ZNF844, ZNF85, ZNF875, ZNF90, ZNF91, ZNF93, ZNF98, ZNF99

Down-regulated or lower (250):
ABCA3, ACTA2, ACTMAP, ADAP1, ADGRG1, ADGRL2, ADORA2A, ALDH3B1, ALOX5AP, ANKRD34A, ARL14EPL, ARLN, ASAH1, ASB13, BACH2, BBC3, BCL7A, BRINP3, BSG, BTBD2, C3orf70, C6orf52, CA9, CAMSAP3, CAPN5,
CCDC124, CCDC136, CCDC22, CCDC33, CD226, CD37, CD44, CDH12, CELSR2, CFDP1, CHPF, CLBA1, CLDN7, CNTN1, COL9A3, COXFA4L3, CR2, CRYL1, CSMD1, CSMD3, CTB-52I2.4, CTIF, CYRIA, DAB2IP, DCAF4L2,
DCLK1, DEGS2, DHRS2, DHRS4L2, DNAJC5B, DYNC2I1, ECH1, EEF2, EMC10, ENGASE, EPS8L2, ERO1A, ETHE1, FBXL7, FCGRT, FGFR4, FMC1, FOSB, FOXK1, FSTL3, FUT7, FUZ, GAA, GCSAM, GMPR2,
GNB2, GOLGA2P7, GOLGA6L7, GPD2, GRIN2D, GRM1, GZMM, H4C1, HBD, HELZ2, HNRNPUL1, HOOK2, HSPB1, ICAM3, ID2, IFI27L2, INF2, INPP4B, ISOC2, JCHAIN, KAZALD1, KCNH5, KCNK7, KCNMB4, KCNN3,
KHNYN, KLHL13, KLHL14, LAPTM5, LGALS17A, LGALS9C, LILRB1, LINC00431, LIX1L, LPP, LRG1, LRP1, LRP10, LRRTM4, LSM7, LSP1, MAGEF1, MAN2B1, MAP4K1, MARK4, MED15P1, MEIS3, MEOX2, MISP, MKNK2,
MOB3A, MPND, MT1E, MT1X, MT2A, MTIF3, MUSK, MXRA8, MYADM, MYH1, NDUFB7, NME4, NPAS1, NRBP2, NRSN1, NSMF, NT5DC2, NUCB1, NUDT8, OCEL1, OPRL1, PACS2, PCDH10, PCDH17, PCSK4,
PDAP1, PDE4A, PDE4D, PEPD, PFKFB2, PIP5K1C, PLAAT2, PLAAT4, PLEKHA4, PLEKHB1, PLXNA2, PNMA1, PODXL, POLR1D, POLR2E, POMP, PPFIA3, PPM1H, PPP1R15A, PPP1R3E, PPP4R4, PRR12, PRUNE2, PRX, PTK6,
PTPRF, PURG, RALYL, RARB, RDH13, REEP6, RGL1, RHPN1, RP11-382F24.1, RP11-463J7.3, RP11-846F4.14, RPL17, RPL18, RPL36AL, RPS15, RPS19, RPS28, S100A4, S1PR4, SAMD3, SAMSN1, SAP18, SBNO2, SCAMP4, SCOC,
SEMA6D, SEPTIN11, SETBP1, SFXN3, SHKBP1, SLC1A5, SLC25A6, SLC44A2, SLC67A1, SLCO2A1, SMIM11B, SOAT2, SOX5, SPTBN4, SSX4, SSX4B, STRA6, SYT12, SYT4, TBCB, TCF3, TESPA1, TEX19, TGFB1, TIMD4,
TINF2, TJP3, TLE5, TLE6, TM7SF2, TNFRSF6B, TNNT1, TOP1MT, TSC22D1, TSPO, UBL3, UBXN6, UGT2A1, USF2, WDFY3, WDR83OS, WSCD2, ZBTB22, ZBTB42, ZNF274, ZNF385A, ZNF581, ZNF595, ZNF629, ZNF862

Gene list: Sirt3 Therapeutic Target Dlbcl GSE145359 1
Study: GSE145359
